Organism: Homo sapiens
Source: Enrichr library LINCS L1000 Chem Pert
Set type: genes differentially expressed after treatment with a drug or compound
Resource: https://clue.io/

Up-regulated or higher (57):
ABCB6, ABL1, ALDH3B1, AMT, APLNR, ARIH1, ATF7IP, ATP6V0E1, ATP6V1C1, BATF, BMP7, C6orf62, CA12, CACYBP, CAPG, CAPNS1, CASP6, CBFA2T2, CD44, CD81, CDC45, CDHR1, CDK10, CIZ1, CLCN7,
CLPX, CLTA, COPS8, COX7A2, COX7B, CPNE6, CRBN, CRISP3, CS, DLGAP4, DSG2, ENDOU, EP300, ERLIN1, GARRE1, GINS2, HMBS, ITIH4, JMJD7, NAXD, NOTCH1, NPDC1, PTK2B, TBC1D31, TMEM258,
UTP25, ZNF821, ZSCAN18, ZSCAN2, ZSWIM1, ZWILCH, ZWINT

Down-regulated or lower (26):
AAGAB, AASS, ADCY2, ATP2B1, ATXN2L, BCLAF1, CIB2, CLDN7, CLN8, EHMT1, GAPDH, GNL3L, GOLGA1, GOLGA2, IKZF1, ITFG1, ITGA2B, KLHL26, NABP2, NPRL3, PPP1R14B, RELB, SLC19A4P, SOS2, URI1,
XBP1

Gene set: CPC004 HA1E 6H-nicergoline-10.0
